Organism: Homo sapiens
Source: Harmonizome dataset LINCS L1000 CMAP Chemical Perturbation Consensus Signatures
Set type: small molecule perturbation
Association: gene-small molecule associations by differential expression of gene following small molecule perturbation
Measurement: gene expression by L1000 assay

Increased expression (207):
PHKG2, CAB39, MARCO, FUCA1, H2BC21, MICB, POLR2B, ZDHHC14, GLO1, HGD, GPNMB, CEP76, KATNA1, SLC25A20, HDAC1, LCMT1, SEPHS2, NAPG, ATP6V0B, TAX1BP1, MICA, ASF1B, TRPM4, RAE1, RPL19,
ZBTB14, MAD2L1BP, SLC35A1, GPR137B, SMPD3, PEX11B, TNNI3, PSMD1, PPP1R7, COPS8, ATP6V1H, CUL4B, ACTL8, VCPIP1, TM9SF2, ATP6V1A, CALCOCO2, IK, TRIP12, ZNF451, SLC6A16, WDR26, NRDC, ADI1, WIF1,
DPF1, TM7SF2, CDC45, ASCC1, NAA11, KDM4A, UBN1, PRUNE1, RAD9A, SNX2, BLCAP, ANKHD1, CKAP5, FDFT1, RAP1GAP, PSME4, ILKAP, GORASP2, GNL2, PCDHB8, PDXDC1, URGCP, ZMIZ2, SNX11, RETSAT,
PPP2R5A, SH2D1A, COASY, TXNIP, FAU, TRIM27, TUBG1, LRRFIP2, FBXO9, ACAD8, ATP6V1B2, MIOS, ATP6V0E1, H1-2, SEC24B, CIDEC, PSAP, TCAF1, PCSK1N, RLN1, CMKLR1, PUS3, RMND5A, SMC4, KDELR2,
PASK, PSMD6, ATP5IF1, GTF2E1, PGR, GABPB1, RPL7A, HPSE, PHEX, SLAMF1, RNF14, PLA2G2A, GNAI2, PRDX6, MTFR1, PIK3R3, NDUFV2, WIPI2, SOX4, MAVS, SRP54, PAPSS1, ZNF200, ZNF672, ZSCAN16,
IFT25, RETREG1, SNHG32, SUMO1, USP1, HOXC4, DHX29, LYVE1, HSD17B12, ATG9A, NCOA4, DLX5, TSPAN3, FIP1L1, RNF114, RPS19, TRIM33, SRF, POU3F1, ULBP2, HOXC6, CT55, NEIL3, CD2, PEX13,
PSMD13, DECR1, CDK5RAP1, NEU1, PITRM1, SLC9A6, CASP3, SAMD9, STX12, FARP2, OSBP, EIF4A3, EIF2AK2, RER1, SPAG5, EXOC6B, ELK1, KIFC1, MUC13, ASTE1, CYB5R3, FOXO1, OTUD3, IL1R1, ACSL3,
TST, NEMP1, ADPGK, HACD2, KCTD5, PRSS22, PSMC2, BNIP3, DUSP14, WIPF2, ULK1, RNASEL, ITCH, ODC1, BACH2, ROPN1B, ATP6AP1, ATOSB, ZNF629, LUC7L, SFT2D2, DDX24, CCT6A, CNNM4, ZC3H13,
SLC25A5, OR7A17, APOH, RAMP1, ING1, HLA-DOB, ITGA10

Decreased expression (198):
CTBP1, AGL, HTN1, MUC7, GABRG2, RGS5, PHAF1, KXD1, APBA3, MYL9, NRIP2, HGF, HTN3, SLC2A3, PITX2, OLFML2A, MRPL9, NR2F1, COX10, FANCL, TNIP2, MARCKS, TGFB1I1, PLK2, HOXA7,
TMEM204, ACKR2, KRT16, FBN2, OR2H2, FXN, VWA1, ESRRG, COTL1, MAP3K20, SLITRK5, TOR4A, NAA80, LDB2, RPL23AP7, PPM1F, DDX47, PTP4A3, ETV3, KCNK3, ESRRB, WDR43, CDH6, KRT5, TSPAN12,
SMYD2, JRKL, STXBP2, KRAS, CALML3, CDK14, CRIM1, SMYD5, SNRPE, MTNR1B, CCDC91, KCTD3, TFEB, LOXL2, FLT1, KRT6B, ATF7, PHLDA1, GNL3L, SCNN1G, SYDE1, SLC28A1, TIMM13, FAM193B, SMR3B,
PFN1, NSD2, CDK6, TRPC1, TPI1, YARS2, ARAP3, C12orf43, OGFRL1, ZNF639, HK2, THNSL2, RET, CCND2, OPRPN, LSM7, SLC16A2, GAST, HOXA6, TNS3, CDC42SE1, LCP2, WDR18, CHRM3, SPATS2L,
RFTN1, COL4A1, PNMT, PRR4, WWOX, QTGAL, MTMR2, DRAM1, CHRND, NOC3L, FOXP3, BTBD2, MAN1C1, HECW1, AZGP1P1, MRPL3, PRR16, KBTBD11, PDLIM1, GABRA1, GEMIN8, B9D1, STARD8, TSEN2, LAS1L,
NLGN1, SH2D3C, ZBTB38, SOWAHC, ADGRA2, FAM86B1, CTDSP1, KRT17, GNPAT, HTRA1, HNRNPA3, HTR5A, PLPP3, UPK2, RSL1D1, STRN3, EGFL7, FES, ADGRE2, ARF6, RBMS3, CST2, FAIM, KRT37, WFDC1,
DACH1, BRIX1, KCNJ3, ABLIM1, OGFOD3, MRPS27, SPRR1B, HES2, CRLF2, SPRY2, SHB, SNX7, EXOSC2, ARMCX4, WSB2, PIP, ATF1, KLF2, HMGA2, DPYS, FLNC, SPRR1A, DRG2, TRPC3, RCBTB2,
PIH1D1, KRT38, TCTA, PFAS, REL, NLRP3, FAM174C, OR7C1, PTGER2, ENTPD1, MLLT11, NT5M, RBFOX2, RHBDL1, PEX14, VEGFA, GABRA3, SLC22A4, SFN, TOX, PMF1, FLCN, FHIT

Gene list: BRD-K28565184
